EBLN2
Homo sapiens, CM4AI KOLF21J CRISPRi Gene Perturbation Atlas, Harmonizome

Up-regulated genes (264):
SLC15A4 NELL1 PGAM2 MYO7B TSSK1B GABRE CRIP1 ARHGAP36 FNDC8 PIK3C2G RGPD4 VWC2L GPR63 PIGM ACTL8 TRAPPC2 SPATA46 NANOGNB TBX20 IL10RA VSX1 H2BK1 MSRB2 OR2B11 MEIG1
BRAF ADTRP GPX5 PLA1A PBOV1 KBTBD7 COL4A1 GLRB XPNPEP2 RORC BNC2 MYOT EDN2 CD320 MT1A SMARCA1 OR52E8 C19orf38 SLC5A1 LRRC61 ARHGEF15 LRTM3 GGACT WNT9B ANGPTL3
SLC6A20 IGF2BP1 MRPL22 AEBP2 CDH26 ITGB2 DKK3 KIAA1614 H3-7 KCNQ3 RUMY2 LIX1 MRGPRX3 RNASE6 CCDC9B CYP2A6 PTGFR ZNF471 OR56B2 MARVELD2 SLFN11 EGR3 LOC124902436 LMX1B MBOAT4
GBX2 SGCA SLC36A3 OR10H1 WDR33 GRAP MAJIN AKR7L KCNK4 UBAC2 F2RL2 CPO GPM6B GAB3 ODF2L MRTFB POLR1A AMZ2 HLF F2RL3 NWD2 CEP120 MCMDC2 ZNF705D GPR179
QNG1 GIPC3 RAD21L1 MTTP ZAR1 ADAM29 MAG NRSN1 BFSP2 KIDINS220 NHERF4 CDH15 PHETA2 CLCA4 SPHKAP NIM1K OR9H1 SLC6A17 WASL AIFM2 NPPC RPS23 XKR3 PLPP4 NUP43
RAD50 OR7A17 CCL25 CPSF4L APOBEC1 PCDHAC2 PRRX1 BDP1 CCNA1 IRX5 ANKRD9 P2RX5 GYS2 ZNF98 UROC1 LOC124909439 ERICH4 CHADL APOBEC3C OCM2 WDR36 DLGAP2 BEAN1 PIK3R5 ASCC3
SRPX2 LRRC10B SMC3 TASP1 REN NWD1 CLEC4C SPON2 NDST4 KCNA7 MYT1L CDKN2B MTMR3 MAP2K3 KIAA1958 RFPL2 RXFP3 FAM117A SOAT1 CLEC1A IL1A PAPPA AMIGO3 KIAA1755 EMCN
NOTO TINAG PRR15L NUP88 SLC15A5 PLA2G5 IL17B MNX1 SLC12A3 MARCHF4 UGCG COX7A1 R3HDML GPRC5A GPHRA MSMP PAX5 CLEC4G PWWP2A AANAT NPR3 TEX36 RTP3 JAK1 EVI2A
TPBGL SEC14L3 RNPEP TTC36 RAPGEF6 TERF1 NPPB ASIC4 ASB9 SMDT1 NPFFR1 MAGI2 SULT1A2 NAPSA ARID2 OIT3 TMEM52B TNFSF13 NPFF GHRH TMPRSS11E TM4SF20 OR1R1 LRRC55 CEACAM8
CYP27B1 SRP72 NT5C1B HSPB9 CNTN5 ZNF726 ASCL2 RS1 MTLN HTRA4 H4C14 GALNT6 ACP6 GRM8 PECAM1 FOXC1 IL31RA CD180 GOLGA8M FNDC9 ADRB3 MAGEC3 ALDH3B1 NEUROD2 RAD51AP2
ASCL1 CALCA BTNL2 C19orf67 NPIPB8 RNF148 SERINC4 MEDAG MAD1L1 CD22 INSM1 PSMA8 UGT3A2 AMDHD1
